Penicillamine-852 mg/kg in Water-Rat-Liver-3d
Rattus norvegicus, Enrichr library DrugMatrix

Set type: genes differentially expressed in rat or human cells and tissues after a compound
Resource: https://ntp.niehs.nih.gov/drugmatrix/

Up-regulated or higher (335):
Ctsf, Rpl12, Uxt, Psmb10, Tmem126a, Cstb, Ddc, G0s2, Hsd17b2, Pccb, UGT1A6, Sar1b, Rack1, Rarres2, Pgam1, Larp7, Srm, Macroh2a1, Pnrc2, Npc2, Nfe2l2, Pemt, Fasn, Clp1, Inmt,
Prps1, Iah1, Nedd8, Apoe, Ccs, Tomm22, Eif3g, Ttc1, Urah, Tmem14c, Cyp2c11, Baat, Stbd1, Igfbp2, Golga7, Erlin1, Plrg1, Rps19, Sc5d, Cnpy3, Jagn1, Plac8, Ubl4a, Usp38, Psmg1,
Sdf2l1, Slc2a2, Usp5, Ssr2, Sec11a, Mtch2, Hspe1, Stt3b, Fkbp11, Ptpn21, Pole4, Gucy1b2, Cox14, Mgat1, Dnajb9, Sfr1, Ube2z, Pgrmc1, Nae1, LOC679725, Cd1d1, Rufy3, Bzw1, Cks1b, Churc1,
Spcs3, Entpd4, Tcp1, Ppp1ca, Usp3, Pnp, Serp1, Acadvl, Egln1, Acsm2, Timm21, Apoa2, Manf, Babam2, Msmo1, Nipsnap1, Ndufb11, LOC366772, Cdc42, Rraga, Atp6v1c1, Pttg1ip, Hsd3b7, Serpina10, Coa4,
Ssna1, Ube2v2, Mrps16, Copa, Ptcd3, Ndufb8, Mtarc2, Alad, Rab11a, Cyp3a18, Bri3, Mrpl28, Bet1, Parl, Serpind1, Btbd1, Mrpl11, Dynll2, Mtarc1, Tmt1a, Atp5pb, Pklr, Mat2b, Emc3, Snx5,
Pfdn1, Fabp7, Vdac2, Htra1, Cul3, Rpl21, Kansl1l, Serpina3n, Gadd45gip1, Eif2s1, Stap2, Acadm, Pigr, Gc, Gemin6, Fads1, Fmo5, Rps6, Acox2, Mpc1, Usp18, Kgd4, Lamp1, Kdm5b, Tprg1l,
Tars1, Ahcy, Urod, Mrps7, Ube2b, Yipf5, Laptm4b, Psma5, Sub1, Atp6v1h, Itpa, Psmb7, Ppif, Hp, Acyp1, Rnf7, Rab5if, Fez2, Gclc, Psma4, Ipo7, Acly, RGD1564906, Timm13, Mrfap1,
Hprt1, Adi1, Polr2g, Selenop, Tbca, Bola1, Nus1, Mogs, Slc38a3, S100a16, Mrps33, Gmppa, Dnajc15, Pacsin3, Cops4, Vamp5, Timm17a, Atp6ap2, Uso1, Actl6a, Ndufa5, Pfdn5, Cideb, Puf60, Mrpl16,
Polr2c, Aldh3a2, Nubp1, Tsc22d1, Rps10, Mrpl17, Phb2, Cd302, Psmd4, Cyp7a1, Dlat, Vps36, C18h18orf32, Eif5, Cdip1, Mrps31, Glyatl2, Tubb4b, Btf3, RGD1561181, Plpp2, Scp2, Txndc15, Akr7a3, Psmd3,
Pcf11, Dram2, Hbs1l, Ppp2r1b, Enpp2, Gbe1, Rheb, St3gal6, Ugp2, Thada, Ca3, Naxd, Acaa2, Bcas2, Rpl10a, Msrb1, Cnot10, Rcl1, Cops9, Tspan12, Mrpl14, Fam98a, Ctss, Tmem256, Hao2,
Tmem50a, Cmc1, RGD1565889, Tyrobp, Txn1, Rps20, Sdhb, Gstt3, Arpin, Jade1, Tram1, Clns1a, Adipor2, Grpel1, Higd2a, Sec22b, C1h9orf85, Cela1, Scoc, Yipf1, Abhd14b, Acsl4, Ssx2ip, Nek6, Phpt1,
Rcbtb2, Hdhd2, Hadh, Ppa1, Tmem147, Ndufs7, Slc22a18, Ddx6, Psph, Rnd2, Unc50, Psma6, Sf3b2, Lage3, Cpt1a, Gars1, Ttc19, Pitpnb, Cpne8, Cisd1, Npm1, Fcf1, Vps29, Cp, Hsd17b6,
Pbld1, Stmp1, Tmed7, Trappc2, Tmem205, HSD3B, Inpp5f, Gsta2, Dhrs1, Nsun2, Mrpl15, RT1-Da, Rps15, Cyp2c22, Hspa8, Mrps24, Hacl1, Khk, Dmac1, Gys2, Plpp3, Rps11, Mrps18b, Cyp2c6, Comt,
Slc37a4, Rpl23, Psme1, Atp5mc3, Tmem97, Hacd2, Eif2s2, Eef1b2, Ugdh, Kcna2

Down-regulated or lower (265):
Aadat, Abcc6, Acadl, Acads, Acat1, Acox1, Acsl1, Adh1c, Adhfe1, Adora3, Adtrp, Auh, Agt, Akr1a1, Akr1c14, Akr1d1, Aldh6a1, Amfr, Ang, Aox1, Apoa1, Apoa5, Apoc1, As3mt, Asgr1,
Asgr2, Asic3, Atp13a1, Atp5f1c, Atp5mc1, Atp5mc2, Atp5mf, Atp5po, Avpr1a, Azgp1, Bach1, Bckdhb, Bmal1, C17h6orf62-ps1, C3, C4bpb, Carhsp1, Cavin3, Cbs, Cd74, Cdh1, Cdo1, Ces1c, CES5, Cfi,
Cfl1, Chpt1, Clpx, Cmbl, Cmtr1, Cox5a, Cpb2, Crot, Csrp1, Ctdsp1, Cth, Ctsc, Cxcl12, Cycs, Cyp1a2, Cyp2e1, Cyp2f4, Cyp4f6, Cyp51, Dgat2, Dhtkd1, Dmgdh, Dnajc24, Dnajc3, Dnase1l3,
Uox, Dpyd, Dpys, Dstn, Ebp, Ece1, Echdc2, Echs1, Eci3, Eef2, Enpep, Enpp3, Erp29, Esd, Etfb, F10, Fabp1, Fah, Fahd2a, Fam120a, Fbp1, Fbxw5, Fcgrt, Fetub, Fgb,
Fmo3, Fth1, Furin, G6pc1, Gabarap, Gchfr, Gck, Gckr, Gdi2, Gjb1, Gk, Glod5, Gmfg, Gnmt, Hdac1, Hibadh, Hmga2, Hmgcs1, Hpn, Hrg, Hsd17b10, Hspa5, Ibsp, Inhbe, Insig2,
Ip6k1, Irak1, Irf2bpl, Isca2, Itih3, Ivd, Kdelr2, Lamp2, Lamtor2, Lcat, Ldha, Ldhal1, Lhpp, Lipc, LOC120101643, LOC685548, Mag, Map2k5, Marchf6, Mat1a, Mbl1, Mdh2, Mgat3, Mgst1, Mif,
Mpp1, Mst1, Myh9, Napa, Ndfip1, Ndufa3, Ndufb10, Ndufb7, Ndufs2, Ndufv2, Net1, Nfib, Ninj1, Nlgn2, Nme2, Nptxr, Nrbp2, Nrep, Nsdhl, Nudt4, Orm1, Os9, Osbpl9, Osgin1, Otc,
P4hb, Pah, Pck1, Pdia3, Pdia4, Pfkfb1, Pgap6, Pkdcc, Plg, Pmpca, Pmvk, Pnrc1, Pon2, Popdc2, Ppp1r3c, Prdx1, Prelid1, Prodh1, Prph, Psma2, Psmb3, Psmb4, Psme2, Psme4, Pts,
Rbm8a, Rbp1, Reep6, Retsat, RGD1565157, Rida, Rpl10, Rpl29, Rpl32, Rpl39, Rpl6, Rps17, Rpsa, Scarb1, Sdc2, Serpina3c, Serpina3m, Serping1, Sert1, Slc10a1, Slc19a2, Slc25a30, Slc27a2, Slco2b1, Smad5,
Smpd1, Sod1, Sod2, Sparc, Spp2, Srd5a1, Stac3, Stard10, Stmn1, Stradb, Sult1a1, SULT1C1, Sult1e1, Sult2a1, Sumo3, Swi5, Tacr1, Tagln2, Tgm2, Tgoln2, Tmbim6, Tmed2, Tmed9, Tmem150a, Tmem176a,
Tmem254, Tollip, Tpt1, Tsku, Tst, Ugt2b15, Upb1, Uqcrc2, Uqcrh, Vegfa, Vkorc1, Vmp1, Vtn, Wbp1l, Zfp36l1
